Gene set: LJP005 HS578T 3H-PD-0325901-3.33
Species: Homo sapiens
Database: Enrichr library LINCS L1000 Chem Pert
Set type: genes differentially expressed after treatment with a drug or compound
Resource: https://clue.io/

Up-regulated or higher (39):
- NXN (nucleoredoxin)
- CRYAB (crystallin alpha B)
- STOM (stomatin)
- CYTL1 (cytokine like 1)
- APOD (apolipoprotein D)
- NLRP2 (NLR family pyrin domain containing 2)
- HSD17B6 (hydroxysteroid 17-beta dehydrogenase 6)
- CDCA4 (cell division cycle associated 4)
- KLK10 (kallikrein related peptidase 10)
- TBL1X (transducin beta like 1 X-linked)
- CLCA4 (chloride channel accessory 4)
- RRAGD (Ras related GTP binding D)
- DNAJB2 (DnaJ heat shock protein family (Hsp40) member B2)
- RARRES2 (retinoic acid receptor responder 2)
- OLFM4 (olfactomedin 4)
- CCR7 (C-C motif chemokine receptor 7)
- TMT1A (thiol methyltransferase 1A)
- STAB1 (stabilin 1)
- IMPA2 (inositol monophosphatase 2)
- KCNK1 (potassium two pore domain channel subfamily K member 1)
- ASS1 (argininosuccinate synthase 1)
- KLK11 (kallikrein related peptidase 11)
- KRT13 (keratin 13)
- C1QB (complement C1q B chain)
- WFDC1 (WAP four-disulfide core domain 1)
- DEPTOR (DEP domain containing MTOR interacting protein)
- PIR (pirin)
- COL11A1 (collagen type XI alpha 1 chain)
- MTSS1 (MTSS I-BAR domain containing 1)
- RNF144A (ring finger protein 144A)
- H1-2 (H1.2 linker histone, cluster member)
- PLPP1 (phospholipid phosphatase 1)
- GAL (galanin and GMAP prepropeptide)
- PLAC8 (placenta associated 8)
- CD163 (CD163 molecule)
- SLC39A8 (solute carrier family 39 member 8)
- TPD52L1 (TPD52 like 1)
- ACP3 (acid phosphatase 3)
- SERPINB3 (serpin family B member 3)

Down-regulated or lower (41):
AMIGO2, AREG, AZGP1, BEX1, CCND1, CCNL1, CD59, CDH2, CEP15, CLU, CRIM1, CX3CR1, CXCL8, DUSP14, DUSP6, EGR3, ENC1, EREG, ETV5, FOSL1, FTH1, G0S2, HBEGF, HMGA2, IER5,
LTF, MAFF, MYC, PHLDA1, PLOD2, PTGS2, RGS4, RGS5, SDC4, SERPINA1, SPRY2, TLR4, TPBG, UAP1, VCAN, VEGFA
